# BRD-K16485616_mocetinostat_MCF7_24_h_3.33_um

Organism: Homo sapiens
Source: Harmonizome dataset LINCS L1000 CMAP Signatures of Differentially Expressed Genes for Small Molecules
Set type: small molecule perturbation
Association: gene-small molecule associations by differential expression of gene following small molecule perturbation
Measurement: gene expression by L1000 assay

Increased expression (116):
- 1060P11.3
- ABCA1 (ATP binding cassette subfamily A member 1)
- ADA (adenosine deaminase)
- ALDH1A3 (aldehyde dehydrogenase 1 family member A3)
- ALDOC (aldolase, fructose-bisphosphate C)
- ANXA1 (annexin A1)
- ASPH (aspartate beta-hydroxylase)
- CD59 (CD59 molecule (CD59 blood group))
- CDKN1A (cyclin dependent kinase inhibitor 1A)
- CEBPA (CCAAT enhancer binding protein alpha)
- CEMIP2 (cell migration inducing hyaluronidase 2)
- CFD (complement factor D)
- CFTR (CF transmembrane conductance regulator)
- CGRRF1 (cell growth regulator with ring finger domain 1)
- CLEC2B (C-type lectin domain family 2 member B)
- CTSL (cathepsin L)
- DDIT4 (DNA damage inducible transcript 4)
- DHRS3 (dehydrogenase/reductase 3)
- DMBT1 (deleted in malignant brain tumors 1)
- DUOX2 (dual oxidase 2)
- ECM1 (extracellular matrix protein 1)
- EFHD1 (EF-hand domain family member D1)
- ELK3 (ETS transcription factor ELK3)
- ETS2 (ETS proto-oncogene 2, transcription factor)
- EXOSC4 (exosome component 4)
- F2RL1 (F2R like trypsin receptor 1)
- FABP1 (fatty acid binding protein 1)
- FADS1 (fatty acid desaturase 1)
- FADS2 (fatty acid desaturase 2)
- FERMT2 (FERM domain containing kindlin 2)
- FOXO4 (forkhead box O4)
- FSTL1 (follistatin like 1)
- GABARAPL1 (GABA type A receptor associated protein like 1)
- GATA6 (GATA binding protein 6)
- GEM (GTP binding protein overexpressed in skeletal muscle)
- GLRX (glutaredoxin)
- GPRC5A (G protein-coupled receptor class C group 5 member A)
- GSTA4 (glutathione S-transferase alpha 4)
- GSTM3 (glutathione S-transferase mu 3)
- HLA-DRA (major histocompatibility complex, class II, DR alpha)
- HMGCS1 (3-hydroxy-3-methylglutaryl-CoA synthase 1)
- HMOX1 (heme oxygenase 1)
- IDS (iduronate 2-sulfatase)
- IFI27 (interferon alpha inducible protein 27)
- IGF2BP3 (insulin like growth factor 2 mRNA binding protein 3)
- IGFBP1 (insulin like growth factor binding protein 1)
- ISG15 (ISG15 ubiquitin like modifier)
- ITGA6 (integrin subunit alpha 6)
- KDM5B (lysine demethylase 5B)
- KLF10 (KLF transcription factor 10)
- KRT20 (keratin 20)
- KRT81 (keratin 81)
- LDLR (low density lipoprotein receptor)
- LGALS1 (galectin 1)
- LIMCH1 (LIM and calponin homology domains 1)
- LPIN1 (lipin 1)
- LRRC17 (leucine rich repeat containing 17)
- LTBP1 (latent transforming growth factor beta binding protein 1)
- LYZ (lysozyme)
- ME1 (malic enzyme 1)
- MFAP2 (microfibril associated protein 2)
- MIR22HG (MIR22 host gene)
- MLLT11 (MLLT11 transcription factor 7 cofactor)
- MMD (monocyte to macrophage differentiation associated)
- MMP7 (matrix metallopeptidase 7)
- MSMO1 (methylsterol monooxygenase 1)
- MT1F (metallothionein 1F)
- MT1G (metallothionein 1G)
- MT1H (metallothionein 1H)
- MT1HL1 (metallothionein 1H like 1)
- MT1X (metallothionein 1X)
- MT2A (metallothionein 2A)
- PALLD (palladin, cytoskeletal associated protein)
- PDGFRA (platelet derived growth factor receptor alpha)
- PFKM (phosphofructokinase, muscle)
- PLA2G2A (phospholipase A2 group IIA)
- PLAT (plasminogen activator, tissue type)
- PLAU (plasminogen activator, urokinase)
- PLIN2 (perilipin 2)
- POR (cytochrome p450 oxidoreductase)
- PPIC (peptidylprolyl isomerase C)
- PROM1 (prominin 1)
- PRSS3 (serine protease 3)
- RBP4 (retinol binding protein 4)
- REG3A (regenerating family member 3 alpha)
- RHOBTB3 (Rho related BTB domain containing 3)
- RNASE1 (ribonuclease A family member 1, pancreatic)
- RUNX1 (RUNX family transcription factor 1)
- SAT1 (spermidine/spermine N1-acetyltransferase 1)
- SC5D (sterol-C5-desaturase)
- SCPEP1 (serine carboxypeptidase 1)
- SDCBP (syndecan binding protein)
- SELENOP (selenoprotein P)
- SFN (stratifin)
- SFXN3 (sideroflexin 3)
- SGK1 (serum/glucocorticoid regulated kinase 1)
- SLC1A1 (solute carrier family 1 member 1)
- SLC39A14 (solute carrier family 39 member 14)
- SLC9D1 (solute carrier family 9 member D1)
- SOX9 (SRY-box transcription factor 9)
- STC1 (stanniocalcin 1)
- STOM (stomatin)
- STXBP1 (syntaxin binding protein 1)
- SYNGR3 (synaptogyrin 3)
- TCF7L2 (transcription factor 7 like 2)
- TFPI (tissue factor pathway inhibitor)
- TIMP1 (TIMP metallopeptidase inhibitor 1)
- TM4SF1 (transmembrane 4 L six family member 1)
- TRAK2 (trafficking kinesin protein 2)
- TXNRD1 (thioredoxin reductase 1)
- VIM (vimentin)
- VNN1 (vanin 1)
- VTCN1 (V-set domain containing T cell activation inhibitor 1)
- VWA5A (von Willebrand factor A domain containing 5A)
- WLS (Wnt ligand secretion mediator)
- XK (X-linked Kx blood group antigen, Kell and VPS13A binding protein)

Decreased expression (57):
CA12, SRSF7, LIG1, NXT1, KCTD12, BHLHE41, POLE2, THAP11, PBK, GPR183, DNAJC9, LTF, CRYAB, GINS2, C1QBP, SLIT2, UBE2C, PARP2, DUSP2, TACC3, DUT, MCM3, GINS1, TRAPPC2L, DTL,
PCNA, TIMM17B, MSLN, DCK, MREG, HCAR3, KRT14, CDKN2C, AKR7A2, RFC3, MAD2L1, ABLIM1, LY6D, BIRC5, RGS1, BIN1, FGFR3, FIS1, ICAM3, SUV39H1, CHL1, BDH1, ANAPC5, RRM1, GRWD1,
CITED2, CCNA2, ESR1, SPON2, GATA3, PRR7, MCM5
